Organism: Homo sapiens
Source: Harmonizome dataset Tahoe Therapeutics Tahoe 100M Perturbation Atlas
Set type: drug perturbation
Association: gene-drug perturbation associations by differential expression of gene following drug perturbation
Measurement: gene expression by RNA-seq

Increased expression (100):
- IMMP2L (inner mitochondrial membrane peptidase subunit 2)
- CDH10 (cadherin 10)
- PGAP1 (post-GPI attachment to proteins inositol deacylase 1)
- ERBB4 (erb-b2 receptor tyrosine kinase 4)
- TRIO (trio Rho guanine nucleotide exchange factor)
- CTNNA3 (catenin alpha 3)
- H1-0 (H1.0 linker histone)
- TENM2 (teneurin transmembrane protein 2)
- ADGRV1 (adhesion G protein-coupled receptor V1)
- TRIM2 (tripartite motif containing 2)
- SHROOM3 (shroom family member 3)
- BACH2 (BACH transcriptional regulator 2)
- PRAG1 (PEAK1 related, kinase-activating pseudokinase 1)
- SOX5 (SRY-box transcription factor 5)
- SMURF2 (SMAD specific E3 ubiquitin protein ligase 2)
- HDAC9 (histone deacetylase 9)
- NRXN1 (neurexin 1)
- PDE4D (phosphodiesterase 4D)
- CDC73 (cell division cycle 73)
- NCAM2 (neural cell adhesion molecule 2)
- ZEB2 (zinc finger E-box binding homeobox 2)
- SEMA3C (semaphorin 3C)
- LHFPL6 (LHFPL tetraspan subfamily member 6)
- DLG1 (discs large MAGUK scaffold protein 1)
- PPM1B (protein phosphatase, Mg2+/Mn2+ dependent 1B)
- PRKD1 (protein kinase D1)
- TRPS1 (transcriptional repressor GATA binding 1)
- B4GALT5 (beta-1,4-galactosyltransferase 5)
- ATG5 (autophagy related 5)
- SAMD4A (sterile alpha motif domain containing 4A)
- PLEKHA5 (pleckstrin homology domain containing A5)
- RHOH (ras homolog family member H)
- KLHDC10 (kelch domain containing 10)
- SLC5A3 (solute carrier family 5 member 3)
- GRM1 (glutamate metabotropic receptor 1)
- SORBS2 (sorbin and SH3 domain containing 2)
- RPL4 (ribosomal protein L4)
- WWC2 (WW and C2 domain containing 2)
- DST (dystonin)
- MACF1 (microtubule actin crosslinking factor 1)
- TCEA1 (transcription elongation factor A1)
- PDS5B (PDS5 cohesin associated factor B)
- LRRN3 (leucine rich repeat neuronal 3)
- SEMA3A (semaphorin 3A)
- TLK2 (tousled like kinase 2)
- RPL21 (ribosomal protein L21)
- C1orf21 (chromosome 1 open reading frame 21)
- PCLO (piccolo presynaptic cytomatrix protein)
- RERE (arginine-glutamic acid dipeptide repeats)
- PDGFC (platelet derived growth factor C)
- WDR75 (WD repeat domain 75)
- LRP12 (LDL receptor related protein 12)
- ROBO2 (roundabout guidance receptor 2)
- CERT1 (ceramide transporter 1)
- STT3B (STT3 oligosaccharyltransferase complex catalytic subunit B)
- CPA6 (carboxypeptidase A6)
- ARHGAP24 (Rho GTPase activating protein 24)
- ZFR (zinc finger RNA binding protein)
- KCTD16 (potassium channel tetramerization domain containing 16)
- CLASP1 (cytoplasmic linker associated protein 1)
- RASAL2 (RAS protein activator like 2)
- PIP5K1A (phosphatidylinositol-4-phosphate 5-kinase type 1 alpha)
- CTNNA2 (catenin alpha 2)
- XPR1 (xenotropic and polytropic retrovirus receptor 1)
- NUMB (NUMB endocytic adaptor protein)
- FRYL (FRY like transcription coactivator)
- AUH (AU RNA binding methylglutaconyl-CoA hydratase)
- CDH6 (cadherin 6)
- MAP3K7 (mitogen-activated protein kinase kinase kinase 7)
- UACA (uveal autoantigen with coiled-coil domains and ankyrin repeats)
- EPC1 (enhancer of polycomb 1)
- KLF7 (KLF transcription factor 7)
- CWF19L2 (CWF19 like cell cycle control factor 2)
- ZNF217 (zinc finger protein 217)
- GPC3 (glypican 3)
- TBL1XR1 (TBL1X/Y related 1)
- DIS3 (DIS3 exosome endoribonuclease and 3'-5' exoribonuclease)
- ZNF655 (zinc finger protein 655)
- NRIP1 (nuclear receptor interacting protein 1)
- MMAB (metabolism of cobalamin associated B)
- SPIDR (scaffold protein involved in DNA repair)
- INPP4B (inositol polyphosphate-4-phosphatase type II B)
- MEIS2 (Meis homeobox 2)
- RINT1 (RAD50 interactor 1)
- CMSS1 (cms1 ribosomal small subunit homolog)
- USP25 (ubiquitin specific peptidase 25)
- ANXA5 (annexin A5)
- LARP4B (La ribonucleoprotein 4B)
- DMXL1 (Dmx like 1)
- VPS13B (vacuolar protein sorting 13 homolog B)
- OGT (O-linked N-acetylglucosamine (GlcNAc) transferase)
- THOC1 (THO complex subunit 1)
- SLC20A2 (solute carrier family 20 member 2)
- PDS5A (PDS5 cohesin associated factor A)
- RYBP (RING1 and YY1 binding protein)
- FBXO33 (F-box protein 33)
- SIRT1 (sirtuin 1)
- DYM (dymeclin)
- DCAF5 (DDB1 and CUL4 associated factor 5)
- USPL1 (ubiquitin specific peptidase like 1)

Decreased expression (100):
- VIM (vimentin)
- TMSB10 (thymosin beta 10)
- PTMA (prothymosin alpha)
- HSP90AB1 (heat shock protein 90 alpha family class B member 1)
- RPS27A (ribosomal protein S27a)
- HSPA5 (heat shock protein family A (Hsp70) member 5)
- COL11A1 (collagen type XI alpha 1 chain)
- HSP90B1 (heat shock protein 90 beta family member 1)
- EEF2 (eukaryotic translation elongation factor 2)
- UBC (ubiquitin C)
- RPS16 (ribosomal protein S16)
- TOP2A (DNA topoisomerase II alpha)
- RPL23 (ribosomal protein L23)
- GAPDH (glyceraldehyde-3-phosphate dehydrogenase)
- HSPD1 (heat shock protein family D (Hsp60) member 1)
- NUCKS1 (nuclear casein kinase and cyclin dependent kinase substrate 1)
- ITGAV (integrin subunit alpha V)
- RPS8 (ribosomal protein S8)
- COL3A1 (collagen type III alpha 1 chain)
- POTEF (POTE ankyrin domain family member F)
- HSP90AA1 (heat shock protein 90 alpha family class A member 1)
- ATP5F1B (ATP synthase F1 subunit beta)
- THBS1 (thrombospondin 1)
- NFKBIA (NFKB inhibitor alpha)
- BAZ1A (bromodomain adjacent to zinc finger domain 1A)
- RPLP1 (ribosomal protein lateral stalk subunit P1)
- COL5A2 (collagen type V alpha 2 chain)
- ACTG1 (actin gamma 1)
- PABPC1 (poly(A) binding protein cytoplasmic 1)
- CALR (calreticulin)
- NPM1 (nucleophosmin 1)
- RPL5 (ribosomal protein L5)
- PCBP2 (poly(rC) binding protein 2)
- HNRNPU (heterogeneous nuclear ribonucleoprotein U)
- RPL35A (ribosomal protein L35a)
- B2M (beta-2-microglobulin)
- ENO1 (enolase 1)
- PRKDC (protein kinase, DNA-activated, catalytic subunit)
- RPL31 (ribosomal protein L31)
- S100A10 (S100 calcium binding protein A10)
- DNAJC5 (DnaJ heat shock protein family (Hsp40) member C5)
- NR2F1 (nuclear receptor subfamily 2 group F member 1)
- TPT1 (tumor protein, translationally-controlled 1)
- RPS12 (ribosomal protein S12)
- APP (amyloid beta precursor protein)
- RPS6 (ribosomal protein S6)
- HNRNPA2B1 (heterogeneous nuclear ribonucleoprotein A2/B1)
- AHNAK (AHNAK nucleoprotein)
- MKI67 (marker of proliferation Ki-67)
- RALGAPA1 (Ral GTPase activating protein catalytic subunit alpha 1)
- PDIA3 (protein disulfide isomerase family A member 3)
- RPS25 (ribosomal protein S25)
- COL1A2 (collagen type I alpha 2 chain)
- NAP1L1 (nucleosome assembly protein 1 like 1)
- EMP1 (epithelial membrane protein 1)
- CANX (calnexin)
- RPL37 (ribosomal protein L37)
- SET (SET nuclear proto-oncogene)
- RPL37A (ribosomal protein L37a)
- MARCKS (myristoylated alanine rich protein kinase C substrate)
- HNRNPH1 (heterogeneous nuclear ribonucleoprotein H1)
- PRRC2C (proline rich coiled-coil 2C)
- ARL6IP1 (ARL6 interacting reticulophagy regulator 1)
- RPL26 (ribosomal protein L26)
- RPS13 (ribosomal protein S13)
- SFPQ (splicing factor proline and glutamine rich)
- RPS3 (ribosomal protein S3)
- PTGES3 (prostaglandin E synthase 3)
- KHDRBS1 (KH RNA binding domain containing, signal transduction associated 1)
- LDHA (lactate dehydrogenase A)
- CALU (calumenin)
- RPL12 (ribosomal protein L12)
- HMGB2 (high mobility group box 2)
- RPS24 (ribosomal protein S24)
- LOC102724023 (glutamine amidotransferase class 1 domain containing 3B)
- SMC4 (structural maintenance of chromosomes 4)
- HNRNPA1 (heterogeneous nuclear ribonucleoprotein A1)
- RPL36A (ribosomal protein L36a)
- APOE (apolipoprotein E)
- RPL19 (ribosomal protein L19)
- YWHAZ (tyrosine 3-monooxygenase/tryptophan 5-monooxygenase activation protein zeta)
- RPLP2 (ribosomal protein lateral stalk subunit P2)
- RPL32 (ribosomal protein L32)
- RPL30 (ribosomal protein L30)
- PHIP (PHIP subunit of CUL4-Ring ligase complex)
- SEPTIN7 (septin 7)
- RBM25 (RNA binding motif protein 25)
- ACTN4 (actinin alpha 4)
- HSPA9 (heat shock protein family A (Hsp70) member 9)
- HNRNPDL (heterogeneous nuclear ribonucleoprotein D like)
- HNRNPC (heterogeneous nuclear ribonucleoprotein C)
- RPS19 (ribosomal protein S19)
- ATRX (ATRX chromatin remodeler)
- ISG15 (ISG15 ubiquitin like modifier)
- ANXA2 (annexin A2)
- PSMA7 (proteasome 20S subunit alpha 7)
- PKM (pyruvate kinase M1/2)
- RPS27 (ribosomal protein S27)
- PGK1 (phosphoglycerate kinase 1)
- WSB1 (WD repeat and SOCS box containing 1)

Gene set: Imiquimod (maleate)_NCI-H661
Imiquimod (maleate) perturbation in NCI-H661 cell line (Tahoe Therapeutics)
